# CPC014 HEPG2 6H-s1205-10.0

Organism: Homo sapiens
Source: Enrichr library LINCS L1000 Chem Pert
Set type: genes differentially expressed after treatment with a drug or compound
Resource: https://clue.io/

Up-regulated or higher (50):
- RGS9 (regulator of G protein signaling 9)
- CIB2 (calcium and integrin binding family member 2)
- CMAS (cytidine monophosphate N-acetylneuraminic acid synthetase)
- ZNF83 (zinc finger protein 83)
- PTMA (prothymosin alpha)
- PRDM5 (PR/SET domain 5)
- IER3IP1 (immediate early response 3 interacting protein 1)
- PHC1 (polyhomeotic homolog 1)
- GABRP (gamma-aminobutyric acid type A receptor subunit pi)
- ECPAS (Ecm29 proteasome adaptor and scaffold)
- LIMCH1 (LIM and calponin homology domains 1)
- IGF2R (insulin like growth factor 2 receptor)
- MAP4K5 (mitogen-activated protein kinase kinase kinase kinase 5)
- NR0B2 (nuclear receptor subfamily 0 group B member 2)
- TGFB2 (transforming growth factor beta 2)
- CPNE6 (copine 6)
- ZWILCH (zwilch kinetochore protein)
- EID1 (EP300 interacting inhibitor of differentiation 1)
- APMAP (adipocyte plasma membrane associated protein)
- TAF1D (TATA-box binding protein associated factor, RNA polymerase I subunit D)
- DIMT1 (DIM1 rRNA methyltransferase and ribosome maturation factor)
- DOCK6 (dedicator of cytokinesis 6)
- IGFALS (insulin like growth factor binding protein acid labile subunit)
- PTPN22 (protein tyrosine phosphatase non-receptor type 22)
- PRY (PTPN13 like Y-linked)
- NR3C1 (nuclear receptor subfamily 3 group C member 1)
- IL22RA1 (interleukin 22 receptor subunit alpha 1)
- ADRA1A (adrenoceptor alpha 1A)
- ZNF821 (zinc finger protein 821)
- SASH3 (SAM and SH3 domain containing 3)
- NTRK3 (neurotrophic receptor tyrosine kinase 3)
- CDC14B (cell division cycle 14B)
- NR0B1 (nuclear receptor subfamily 0 group B member 1)
- KIAA0319L (KIAA0319 like)
- HNRNPA3 (heterogeneous nuclear ribonucleoprotein A3)
- PRL (prolactin)
- ZNF512B (zinc finger protein 512B)
- HLA-DRA (major histocompatibility complex, class II, DR alpha)
- MAPRE3 (microtubule associated protein RP/EB family member 3)
- CDKL3 (cyclin dependent kinase like 3)
- KAZN (kazrin, periplakin interacting protein)
- ASRGL1 (asparaginase and isoaspartyl peptidase 1)
- AGPAT1 (1-acylglycerol-3-phosphate O-acyltransferase 1)
- JUN (Jun proto-oncogene, AP-1 transcription factor subunit)
- FGFR3 (fibroblast growth factor receptor 3)
- SDHB (succinate dehydrogenase complex iron sulfur subunit B)
- NR3C2 (nuclear receptor subfamily 3 group C member 2)
- PPP1R9A (protein phosphatase 1 regulatory subunit 9A)
- SLC25A46 (solute carrier family 25 member 46)
- PPP1R7 (protein phosphatase 1 regulatory subunit 7)

Down-regulated or lower (131):
ADK MBOAT7 AP3S2 CTTN CTRL JADE2 SH3BP5 ARL4D CACNB1 CTF1 CHI3L1 HROB DNAH6 DHX34 APOE DKK3 SPAG7 DOC2B HCG4B BEX4 ARL1 MNAT1 USP14 HAND2 SKIC2
JPT2 CUL5 AKT3 NALF2 EGFR CASP3 ATP5MJ CENPC ANGPTL2 SLC22A1 CCND3 FOXA2 AUH CCDC40 EED ADAM11 CLDN11 RPL18 GOLGA2 DNAL4 CPM ARID5B HEMK1 AOAH RPN1
ATG9A RNH1 CACNA1I NPEPL1 GJB1 PTK2B CHRNA5 CCN2 FMO2 ARPC2 GTF2E2 ABLIM1 CYP27B1 ABCC8 RFPL2 BABAM2 CCT8 ICAM3 TMCO1 LPGAT1 DMAC2L CUL4B FGFR2 BCAT2 ARHGEF40
SORBS3 GRIK1 CBR3 DNAJA3 PLXNA1 ELAC1 FCGBP GNAS FBXL12 FTCD IQGAP1 ANKRD27 FKBP4 CCKBR JMJD6 DDR2 BNIP3L STAT3 ADH5 DEPDC5 CA4 EIF2B3 ENTREP3 CD6 GPR37
HLA-DRA CAPRIN1 OXA1L LIPA BSPRY SMNDC1 CARMIL1 EML3 CHD7 CLEC16A NNT APEH SOX11 BBX GK HDAC6 HLTF YJU2 HLA-C KLHL21 KHDC4 ADCK2 DNAI2 ARHGAP25 CAPNS1
BMS1 INPP1 KIF14 CALU SSTR3 CRY2
